CPC015 A375 6H-trichostatin a-10.0
Homo sapiens, Enrichr library LINCS L1000 Chem Pert

Set type: genes differentially expressed after treatment with a drug or compound
Resource: https://clue.io/

Up-regulated or higher (168):
TEX10 BFSP2 C1QA AGFG2 MELK HFE CACNA1D CALCRL OLFML2B DST ALAD DAPK1 AGRN SPIDR POGLUT2 GADD45A ANGPTL4 GHR HTRA1 COL1A1 DTWD1 CA12 CCKBR NPY H2AX
COPS8 XK AOC3 TGFB2 ABR RRAGA DDX42 NR0B2 PCDH1 CYP2A6 FGF7 ACKR4 ELK1 DCTD DR1 CRH PMP22 PNLIPRP2 PLSCR3 NR0B1 GRM1 CHRDL1 PRDX6 CCHCR1 PAGR1
CD8B ARSD TAF7L HEG1 COCH FZD1 MCOLN1 ZNF451 CCND1 BNIP3 CASQ2 CNOT8 MTERF3 GUCY1A1 DYNC1LI2 C9orf40 RIPOR1 RETREG2 DSG2 APBB2 ITPR2 AVEN PRCP PLS1 DHRS12
TBXA2R EIF3A AGPAT1 MAMLD1 NRP2 ATXN2L NRG1 AKR1C2 APBA1 ACLY ARL4C GOLGA1 APEH CD2BP2 DMAC2 PTK2B ZSCAN32 PPARG ZNF512B FBXL12 ATXN10 LDAH GNAI3 CCDC144A GRTP1
MLLT11 GNB5 AK2 ERG KAZN CACNA1F PPP6R1 FUT1 KIF18B DNASE1L3 ADCK2 DCUN1D4 CREG1 CYP51A1 FAM182B PLEKHM1 APOE CCNA1 BIN3 ESRRA NAXD NR2F6 FEN1 FGF8 CYP1A2
GNAI2 COPZ2 PMPCA PRY BAP1 CREBL2 ITGB4 ARIH1 ANKRA2 MAP3K4 CCDC59 AURKA CFH UCP3 NPAS1 IFI44L EPS8L1 ST3GAL6 COL18A1 CCL8 HSPH1 C11orf71 C1QB CA5BP1 EPS8
ITGB3 ZNF586 XRCC4 NPTN IDS MACROH2A1 GTF2H3 STUM NPBWR2 CAPN9 CNOT3 MRPL24 RARB ARHGAP28 STIMATE CDS2 EMG1 HMOX2

Down-regulated or lower (108):
- NUS1P3 (NUS1 pseudogene 3)
- HTATSF1 (HIV-1 Tat specific factor 1)
- HS3ST1 (heparan sulfate-glucosamine 3-sulfotransferase 1)
- ALX3 (ALX homeobox 3)
- TAF6 (TATA-box binding protein associated factor 6)
- RUVBL1 (RuvB like AAA ATPase 1)
- HCN2 (hyperpolarization activated cyclic nucleotide gated potassium and sodium channel 2)
- CDK5RAP3 (CDK5 regulatory subunit associated protein 3)
- PCM1 (pericentriolar material 1)
- LPGAT1 (lysophosphatidylglycerol acyltransferase 1)
- JPT2 (Jupiter microtubule associated homolog 2)
- DNAH17 (dynein axonemal heavy chain 17)
- PRDX6 (peroxiredoxin 6)
- METTL4 (methyltransferase 4, N6-adenosine)
- AKR1A1 (aldo-keto reductase family 1 member A1)
- XPNPEP1 (X-prolyl aminopeptidase 1)
- CRB1 (crumbs cell polarity complex component 1)
- DNAJC4 (DnaJ heat shock protein family (Hsp40) member C4)
- AUP1 (AUP1 lipid droplet regulating VLDL assembly factor)
- ADD3 (adducin 3)
- FAM120A (family with sequence similarity 120 member A)
- RFX5 (regulatory factor X5)
- EYA2 (EYA transcriptional coactivator and phosphatase 2)
- DOCK6 (dedicator of cytokinesis 6)
- TOMM70 (translocase of outer mitochondrial membrane 70)
- GPR137 (G protein-coupled receptor 137)
- TMEM63A (transmembrane protein 63A)
- PTPN1 (protein tyrosine phosphatase non-receptor type 1)
- DAXX (death domain associated protein)
- PRR15L (proline rich 15 like)
- KCNK5 (potassium two pore domain channel subfamily K member 5)
- FAM149B1 (family with sequence similarity 149 member B1)
- FHL2 (four and a half LIM domains 2)
- MAPKAPK2 (MAPK activated protein kinase 2)
- CDKN1A (cyclin dependent kinase inhibitor 1A)
- GPHN (gephyrin)
- CACNG2 (calcium voltage-gated channel auxiliary subunit gamma 2)
- ACYP2 (acylphosphatase 2)
- ERAP1 (endoplasmic reticulum aminopeptidase 1)
- BRAP (BRCA1 associated protein)
- DDX3X (DEAD-box helicase 3 X-linked)
- FGA (fibrinogen alpha chain)
- FOXG1 (forkhead box G1)
- ERAP2 (endoplasmic reticulum aminopeptidase 2)
- METRN (meteorin, glial cell differentiation regulator)
- TRMT5 (tRNA methyltransferase 5)
- NOSIP (nitric oxide synthase interacting protein)
- LYRM1 (LYR motif containing 1)
- ARL3 (ARF like GTPase 3)
- TP53BP2 (tumor protein p53 binding protein 2)
- HLA-DMA (major histocompatibility complex, class II, DM alpha)
- ATP6V0E1 (ATPase H+ transporting V0 subunit e1)
- LINC01565 (long independently transcribed non-coding RNA 1565)
- H3C8 (H3 clustered histone 8)
- CASKIN2 (CASK interacting protein 2)
- AMACR (alpha-methylacyl-CoA racemase)
- COL4A6 (collagen type IV alpha 6 chain)
- JADE2 (jade family PHD finger 2)
- FTSJ1 (FtsJ RNA 2'-O-methyltransferase 1)
- CISD1 (CDGSH iron sulfur domain 1)
- CLEC7A (C-type lectin domain containing 7A)
- HAUS5 (HAUS augmin like complex subunit 5)
- CEP104 (centrosomal protein 104)
- AGK (acylglycerol kinase)
- AKIRIN2-AS1
- CBS (cystathionine beta-synthase)
- ADM (adrenomedullin)
- TMCO1 (transmembrane and coiled-coil domains 1)
- OGT (O-linked N-acetylglucosamine (GlcNAc) transferase)
- ADSL (adenylosuccinate lyase)
- SH3BP5 (SH3 domain binding protein 5)
- AKR1C1 (aldo-keto reductase family 1 member C1)
- KCND3 (potassium voltage-gated channel subfamily D member 3)
- BHLHE40 (basic helix-loop-helix family member e40)
- SESN1 (sestrin 1)
- ACVR1 (activin A receptor type 1)
- TRIO (trio Rho guanine nucleotide exchange factor)
- RECK (reversion inducing cysteine rich protein with kazal motifs)
- MSH6 (mutS homolog 6)
- P3H2 (prolyl 3-hydroxylase 2)
- ATP2A3 (ATPase sarcoplasmic/endoplasmic reticulum Ca2+ transporting 3)
- BAHCC1 (BAH domain and coiled-coil containing 1)
- ASMT (acetylserotonin O-methyltransferase)
- RPAP1 (RNA polymerase II associated protein 1)
- ACTR2 (actin related protein 2)
- ATP6V0C (ATPase H+ transporting V0 subunit c)
- JMJD6 (jumonji domain containing 6, arginine demethylase and lysine hydroxylase)
- BBIP1 (BBSome interacting protein 1)
- B3GALT1 (beta-1,3-galactosyltransferase 1)
- ARHGAP25 (Rho GTPase activating protein 25)
- CSPG5 (chondroitin sulfate proteoglycan 5)
- DCLK2 (doublecortin like kinase 2)
- TUBB6 (tubulin beta 6 class V)
- CASP3 (caspase 3)
- INPP1 (inositol polyphosphate-1-phosphatase)
- LOC100170939
- L1CAM (L1 cell adhesion molecule)
- NOC2L (NOC2 like nucleolar associated transcriptional repressor)
- FBN1 (fibrillin 1)
- FKBP4 (FKBP prolyl isomerase 4)
- H2AC8 (H2A clustered histone 8)
- PRKAR1B (protein kinase cAMP-dependent type I regulatory subunit beta)
- ASGR1 (asialoglycoprotein receptor 1)
- GABRR2 (gamma-aminobutyric acid type A receptor subunit rho2)
- ATP6V0E2 (ATPase H+ transporting V0 subunit e2)
- KRT19P2 (keratin 19 pseudogene 2)
- DMAC2L (distal membrane arm assembly component 2 like)
- HFE (homeostatic iron regulator)
